Set: CPC006 VCAP 24H-cyclosporine-10.0
Species: Homo sapiens
Database: Enrichr library LINCS L1000 Chem Pert
Set type: genes differentially expressed after treatment with a drug or compound
Resource: https://clue.io/

Up-regulated or higher (24):
AASS, ADCY9, ADH5, AKR1C2, ALOX5AP, ATP6V0A2, BET1, BTN3A2, CBLL1, CDKN2D, CHD4, DCAF11, DNMT3L, GAPDH, ITGB5, JUN, KCNJ5, KIF18B, NOTCH1, PPFIBP2, PPIA, PRKCI, ZNF33B, ZNF468

Down-regulated or lower (7):
ANAPC13, CTNNA1, DDX19A, EHMT1, IGFBP1, NMT1, ZKSCAN5
